# LJP008 HA1E 24H-PD-0325901-1.11

Organism: Homo sapiens
Source: Enrichr library LINCS L1000 Chem Pert
Set type: genes differentially expressed after treatment with a drug or compound
Resource: https://clue.io/

Up-regulated or higher (99):
IRF9, SOD2, PKIG, HSD17B11, SH3BGRL, CLU, ELF3, TCIM, EPHX1, HLA-F, UCP2, CFB, GRB10, DDIT4, FTH1, TNNT1, MX1, RHOB, EIF5A, IGFBP3, CFLAR, IRF7, NFKB1, KRT7, HSPA1A,
NNMT, BCL6, GBP1, MSMB, PDZK1, SLPI, SLC1A4, PCP4, NEDD9, FGFR2, ISG15, PON2, TPD52L1, ATP1B1, MUC1, SERPINB9, RELB, IL32, IFI27, CYP1B1, RGS2, TNFAIP2, LGALS3BP, GSN, OPTN,
BLNK, BCL3, CX3CL1, TAP1, DHCR7, HSPB1, OAS1, COCH, PLBD1, EDN1, DAXX, HERPUD1, CXCL10, RYBP, DLK1, CYP51A1, GPC1, MALT1, IMPA2, IFITM1, DHRS7, TNFAIP3, KLF6, IFIT1, TNFSF10,
ANXA3, AMIGO2, STAT1, TARP, FOLR1, GANAB, WFDC2, NFKBIA, AGL, VDAC1, OXTR, MSRB2, FOXO1, CD24, SIDT2, ITGAV, STAT3, BIRC3, ICAM1, BAMBI, ALDH2, P4HA2, MMP7, PLOD2

Down-regulated or lower (63):
ELK3, CFD, F13A1, EGR1, NT5E, FJX1, S100A8, DNMT3A, CD44, NRP1, XPO7, SPRED2, SYNE3, DKK1, TIMP3, PDGFRA, PRSS2, CCND2, POSTN, TM4SF1, LPAR1, PHLDA1, GALNT6, STX1A, KHDRBS3,
NELL2, DAB2, NET1, HMGA2, HLA-DPA1, FMOD, ECM1, EMP1, CCL2, TGFBR2, COL13A1, ACOX2, RAC2, MAB21L2, CCND1, CDH11, NPTX1, DKK3, TRPA1, MYBL1, GLRX, RGCC, FOSL1, FLRT2, PLAU,
TSPAN5, FABP1, VPS28, EIF4A1, GSAP, COL6A3, THAP11, CXCL14, ME2, FKBP1A, ITGA6, TLR4, MTF2
